Organism: Homo sapiens
Source: CM4AI KOLF21J CRISPRi Gene Perturbation Atlas, Harmonizome

Up-regulated genes (226):
NAPSA, TMPRSS15, TOR1A, KIAA1210, FEZ1, FBXO40, TMIGD1, CSNK2A2IP, C9orf57, TPSD1, LRRC56, NECTIN3, MOCS3, CALHM5, PAX6, RAET1E, MLF1, TMEM217, TECRL, LCN12, TGM1, SOX15, TENM1, ADAM20, GREM1,
GRIN2C, PTGFR, CEACAM18, DPRX, ASTL, GJB1, ADCY8, EMX2, GATA3, LY96, TTC16, LY6G5C, CTAGE15, GPR137, XPNPEP2, CD1C, WFDC10A, ZNF182, ACTL10, TAS2R13, SPINK13, EZHIP, SPAAR, SLC6A17, UBAP2L,
CAPN14, GPR55, APBB1IP, LYRM9, SH3GL2, GLT6D1, LMNTD1, CLEC2A, ABCA9, TF, CCT8, DSC1, BTG4, RDH16, SNX31, LRP10, KCNA7, CD274, CDK6, FNDC1, KHK, KATNB1, GBE1, TMEM121, ZNF835,
LMOD2, F2, CHTF8, TAS2R5, CCNB3, RAB8B, RELA, CFHR3, LRRC25, NXPH3, HIVEP3, ZBTB38, DMRTC1B, TIMD4, CD2AP, SLC35D1, AGBL4, COL15A1, PLEKHN1, MINAR2, ADGRG3, SYNM, OSR1, PAX3, KRTAP13-4,
SMG8, MCCC2, KLHDC2, VSX2, CCN6, IFIT1B, SPACDR, FOXN4, CCDC17, DNASE1L3, SMIM23, JAK1, SPRED3, SPATA25, TFAP2A, POTEJ, SIGLEC15, MAVS, ATP2B3, DCTN1, LANCL3, IQCN, A3GALT2, AKAP12, TTC29,
NFAM1, PCDHGA9, ZNFX1, IFNL4, ASB10, GPR149, ZNF418, NCOA4, DIRAS2, HAPLN2, GARIN6, ACE2, PRSS22, LIPN, IP6K3, PNMA6F, LOC124904942, HIGD2B, KLHL1, THBD, BHLHA9, H2AC6, CHRM2, CBX8, WFDC9,
ODAD4, SMIM31, CCL25, ALOX15B, MUC3A, SLX9, DRC12, GSC, GBP3, SLC8A3, TRPV5, IL27, EFNA5, PRR29, RNF183, GLUD2, NKX6-2, CFAP61, C13orf46, CFAP97D2, CD79A, SPACA9, KLHL6, AKR1B1, LCORL,
SMIM45, LOC107986837, C19orf67, NUDT18, OPRK1, GSG1L2, MAJIN, ASPHD1, SIRPB2, SLITRK3, TMPRSS12, TRIM29, SUPT20HL2, TSNAXIP1, HMGB4, GNLY, DBNL, SULT1A4, MBP, IL1A, FGF7, HRH4, TRIM35, VAV1, PROP1,
LRRTM2, CKM, ENPP6, CEMP1, KIAA0513, OSR2, SGSM2, MAGEB3, DKK4, MISP, IRF7, CATSPERZ, HSD3B2, SYT10, ZNF534, CFB, LTBP2, RNF223, CD27, NMBR, PLEKHO1, LEF1, AIRE, HKDC1, PDE6C,
INHBC

Silenced gene: ZDHHC24
